Organism: Homo sapiens
Source: Harmonizome dataset Tahoe Therapeutics Tahoe 100M Perturbation Atlas
Set type: drug perturbation
Association: gene-drug perturbation associations by differential expression of gene following drug perturbation
Measurement: gene expression by RNA-seq

Increased expression (100):
- ZSWIM6 (zinc finger SWIM-type containing 6)
- HMGA2 (high mobility group AT-hook 2)
- INTS6 (integrator complex subunit 6)
- SVIL (supervillin)
- SLC4A7 (solute carrier family 4 member 7)
- MBNL1 (muscleblind like splicing regulator 1)
- KCNMA1 (potassium calcium-activated channel subfamily M alpha 1)
- HSP90AA1 (heat shock protein 90 alpha family class A member 1)
- PBX3 (PBX homeobox 3)
- BICD1 (BICD cargo adaptor 1)
- JARID2 (jumonji and AT-rich interaction domain containing 2)
- VCL (vinculin)
- WWOX (WW domain containing oxidoreductase)
- SLC38A2 (solute carrier family 38 member 2)
- MACF1 (microtubule actin crosslinking factor 1)
- CD55 (CD55 molecule (Cromer blood group))
- DTNA (dystrobrevin alpha)
- SMURF2 (SMAD specific E3 ubiquitin protein ligase 2)
- PPFIBP1 (PPFIB scaffold protein 1)
- ABTB2 (ankyrin repeat and BTB domain containing 2)
- TTC19 (tetratricopeptide repeat domain 19)
- DNAJC1 (DnaJ heat shock protein family (Hsp40) member C1)
- PALM2AKAP2 (PALM2 and AKAP2 fusion)
- SUPT3H (SPT3 homolog, SAGA and STAGA complex component)
- HIPK2 (homeodomain interacting protein kinase 2)
- ALS2 (alsin Rho guanine nucleotide exchange factor ALS2)
- KLF6 (KLF transcription factor 6)
- CD44 (CD44 molecule (IN blood group))
- CCDC88A (coiled-coil and HOOK domain protein 88A)
- EXOC4 (exocyst complex component 4)
- DST (dystonin)
- SMURF1 (SMAD specific E3 ubiquitin protein ligase 1)
- MSN (moesin)
- DCBLD2 (discoidin, CUB and LCCL domain containing 2)
- RNF217 (ring finger protein 217)
- FMNL2 (formin like 2)
- COMMD10 (COMM domain containing 10)
- OGDH (oxoglutarate dehydrogenase)
- SIK2 (salt inducible kinase 2)
- GPR39 (G protein-coupled receptor 39)
- CARMIL1 (capping protein regulator and myosin 1 linker 1)
- TNRC6B (trinucleotide repeat containing adaptor 6B)
- KATNAL1 (katanin catalytic subunit A1 like 1)
- JAK1 (Janus kinase 1)
- NR4A3 (nuclear receptor subfamily 4 group A member 3)
- CHD7 (chromodomain helicase DNA binding protein 7)
- FNDC3A (fibronectin type III domain containing 3A)
- RHOBTB3 (Rho related BTB domain containing 3)
- NSMCE2 (NSE2 SUMO ligase component of SMC5/6 complex)
- SMAD3 (SMAD family member 3)
- FN1 (fibronectin 1)
- CRIM1 (cysteine rich transmembrane BMP regulator 1)
- TBC1D8 (TBC1 domain family member 8)
- SERPINE1 (serpin family E member 1)
- ATP1B3 (ATPase Na+/K+ transporting subunit beta 3)
- ELOF1 (elongation factor 1)
- ZFP36L1 (ZFP36 like 1 zinc finger CCCH-type)
- CALM1 (calmodulin 1)
- MARCHF4 (membrane associated ring-CH-type finger 4)
- FAM168A (family with sequence similarity 168 member A)
- EPC2 (enhancer of polycomb 2)
- FNDC3B (fibronectin type III domain containing 3B)
- SUMF1 (sulfatase modifying factor 1)
- STAG2 (STAG2 cohesin complex component)
- RBM6 (RNA binding motif protein 6)
- POTEF (POTE ankyrin domain family member F)
- TRMT11 (tRNA methyltransferase 11)
- RALA (RAS like proto-oncogene A)
- CDK6 (cyclin dependent kinase 6)
- CCDC91 (coiled-coil domain containing 91)
- FTO (FTO alpha-ketoglutarate dependent dioxygenase)
- TLE4 (TLE family member 4, transcriptional corepressor)
- BZW1 (basic leucine zipper and W2 domains 1)
- PODXL (podocalyxin like)
- OLA1 (Obg like ATPase 1)
- CDK13 (cyclin dependent kinase 13)
- CLIP4 (CAP-Gly domain containing linker protein family member 4)
- CPEB2 (cytoplasmic polyadenylation element binding protein 2)
- SATB2 (SATB homeobox 2)
- FAM3C (FAM3 metabolism regulating signaling molecule C)
- MT2A (metallothionein 2A)
- DOCK5 (dedicator of cytokinesis 5)
- ST3GAL6 (ST3 beta-galactoside alpha-2,3-sialyltransferase 6)
- TTC14 (tetratricopeptide repeat domain 14)
- IFIT2 (interferon induced protein with tetratricopeptide repeats 2)
- HIVEP2 (HIVEP zinc finger 2)
- PURA (purine rich element binding protein A)
- LARP1B (La ribonucleoprotein 1B)
- MED4 (mediator complex subunit 4)
- LOC102724023 (glutamine amidotransferase class 1 domain containing 3B)
- KLF12 (KLF transcription factor 12)
- ROBO2 (roundabout guidance receptor 2)
- TEAD1 (TEA domain transcription factor 1)
- ATF4 (activating transcription factor 4)
- SCAMP1 (secretory carrier membrane protein 1)
- SASH1 (SAM and SH3 domain containing 1)
- BBS9 (Bardet-Biedl syndrome 9)
- HBEGF (heparin binding EGF like growth factor)
- CACNA2D1 (calcium voltage-gated channel auxiliary subunit alpha2delta 1)
- STXBP5 (syntaxin binding protein 5)

Decreased expression (100):
GAPDH, DSCAM, ZNF292, OSMR, GOLGA4, EEF2, TAF1D, PTMA, NAMPT, YBX3, UBC, LDHA, HOOK2, PHLDB2, RPS27A, NAP1L1, DERA, PRRC2B, ANKRD28, SEMA4B, VIM, POLR2A, DENND4A, RBM39, RPL4,
DYNC2H1, TPM4, CANX, ABL2, PLOD2, SREK1, TANC2, SMYD3, EIF1, AHNAK, MATR3, RAB1A, GNAS, NUFIP2, IGFBP3, BIRC6, RPS13, UBR4, RPL19, ATG7, NUP58, CBFA2T2, RBM25, MNAT1, TGFBR2,
HNRNPA2B1, RPL23, RPL26, NPM1, TMSB10, PNISR, EIF3A, VPS13A, H3-3B, TAF1, ZC3HAV1, IL1RAP, PCBP2, WDR45B, EFNA5, RPL37, SLC2A3, ENO1, DDX46, CEP290, SCD, CFDP1, WNK1, TAF15, HILPDA,
CDCP1, BIRC3, DYNC1H1, ABL1, AARS1, TPT1, PRPF8, XRN2, USP22, ATP11B, EIF4A1, ADNP, ERRFI1, YBX1, PRKD1, ACER3, EIF2S2, P4HA1, TBC1D5, AVL9, ZNF148, HSP90B1, RNF216, PDCD6IP, GBE1

Gene set: Tofacitinib_SW 1271
Tofacitinib perturbation in SW 1271 cell line (Tahoe Therapeutics)
